# CPC006 SW948 6H-curcubitacin i-10.0

Organism: Homo sapiens
Source: Enrichr library LINCS L1000 Chem Pert
Set type: genes differentially expressed after treatment with a drug or compound
Resource: https://clue.io/

Up-regulated or higher (107):
AASS, ABCA1, ACTG1, ADH5, ADRA2A, ADRA2B, ALDH1L1, ALOX5AP, ANKRA2, AP1M2, AP2S1, AQP1, ARHGAP28, ARHGEF3, ART1, ASRGL1, ASXL2, ATG9A, BTD, C11ORF48, C2CD5, CA14, CAPZA2, CAV1, CBLL1,
CCHCR1, CCL25, CCND2, CDC40, CDHR1, CDX1, CEBPD, CIAO3, CILP, CMAS, COQ6, CREB3L1, CYP2W1, DCAF10, DNAI2, DNASE1L1, EI24, ERLIN1, FBXL12, GJB3, GNS, HEBP1, HLF, HLTF, HSPG2,
IFNA2, IFNGR1, IFT81, IL5RA, INVS, ITGB5, ITSN1, JAK3, JUN, KATNA1, KCNK5, KDM4A, KHSRP, KIF1B, KIF5C, KIR2DS3, KXD1, LAP3, LHX1, MVB12B, NPHP4, NPR2, NPRL3, NPTN, NRF1,
NSUN6, NUP214, ODR4, OGT, P4HA2, PLCE1, PLEKHH3, PLOD3, PPP1CC, PTK2B, QKI, RBMX, REEP5, RNF34, SFI1, SH3BP5, SLC30A3, SNCA, SQOR, SYK, SYNGR3, SZRD1, TADA3, TCERG1, TLCD3A,
TRAM2, TRIM13, UBQLN2, UTP14A, WFDC8, WWOX, ZNF83

Down-regulated or lower (127):
DEPDC5 CCL5 C2orf68 SINHCAF ITGB5 EED MAPKAPK2 DAZAP1 RFX5 ACVR1B UBE2L6 QTMAN ADAM28 RPL39L BAHD1 ADM CNDP2 DENND6B SGF29 BZW1 AQP1 KRT12 DCAF8 SESN1 IQGAP1
CENPC PAK6 ALPK3 XBP1 CRISP3 PLPP1 DNAH6 OXA1L ASPH GPAA1 ATP6V0A2 HAND2 COPB2 ARMH3 SBSPON ETV6 TIMCC CYP4F11 LPGAT1 DBR1 CUL2 CTNNA1 AMOT CTSD RECK
RAI14 ERBB3 ACHE MRPL19 GSTM1 CHMP6 GTF3C2 EHMT1 GPR31 AP3S2 ZDHHC6 CAPN9 CIB2 CHEK2 DLGAP1 ANGEL1 HFE MACF1 EML3 DOCK9 APOC1 GABRA6 FAM135A AREG GRIN2D
TEDC2 RUVBL1 CYP2R1 CRK CNTNAP1 POP4 CACNB1 TDRD3 PRKACA C2orf72 SKIC2 HADHB ANO10 GP2 DOK4 HCG4 HESX1 DOCK2 PHKB DPF2 DDX3X CHL1 BLNK BLOC1S1 ATP5PO
RETREG2 GYG2 BEX4 TMEM97 CUL3 NIPSNAP1 IDS ABHD2 CCHCR1 CRYZL1 GFPT1 FHL1 EHD1 ADAMTS2 RXYLT1 AGXT ADAM3A HGF ANPEP CD7 NALF2 SPAG7 IGFBP1 HTR3A CETN3
AKR1C1 CLSTN1
